LJP006 MCF7 24H-AS-605240-10
Homo sapiens, Enrichr library LINCS L1000 Chem Pert

Set type: genes differentially expressed after treatment with a drug or compound
Resource: https://clue.io/

Up-regulated or higher (36):
- ANK3 (ankyrin 3)
- CD24 (CD24 molecule)
- COL4A5 (collagen type IV alpha 5 chain)
- CSTA (cystatin A)
- ELF3 (E74 like ETS transcription factor 3)
- ELF5 (E74 like ETS transcription factor 5)
- FOXC1 (forkhead box C1)
- GABRP (gamma-aminobutyric acid type A receptor subunit pi)
- H2BC5 (H2B clustered histone 5)
- HEBP1 (heme binding protein 1)
- HMGN3 (high mobility group nucleosomal binding domain 3)
- ITPR1 (inositol 1,4,5-trisphosphate receptor type 1)
- KRT5 (keratin 5)
- KYNU (kynureninase)
- LTF (lactotransferrin)
- MAFB (MAF bZIP transcription factor B)
- MINDY1 (MINDY lysine 48 deubiquitinase 1)
- MTUS1 (microtubule associated scaffold protein 1)
- MVP (major vault protein)
- MXI1 (MAX interactor 1, dimerization protein)
- NHERF1 (NHERF family PDZ scaffold protein 1)
- PBX1 (PBX homeobox 1)
- PLPP2 (phospholipid phosphatase 2)
- PRSS8 (serine protease 8)
- RASSF2 (Ras association domain family member 2)
- REEP1 (receptor accessory protein 1)
- RFX5 (regulatory factor X5)
- RPS4Y1 (ribosomal protein S4 Y-linked 1)
- SCPEP1 (serine carboxypeptidase 1)
- SLC38A1 (solute carrier family 38 member 1)
- SOCS2 (suppressor of cytokine signaling 2)
- SYNE3 (spectrin repeat containing nuclear envelope family member 3)
- TMT1A (thiol methyltransferase 1A)
- TNFSF10 (TNF superfamily member 10)
- TSPYL5 (TSPY like 5)
- ZNF24 (zinc finger protein 24)

Down-regulated or lower (54):
ACAT2, ACSL4, ALDH1A3, CAV1, CCND1, CCNE2, CD200, CEMIP, COL5A2, CTNNAL1, CXCL3, CYP3A5, DHRS11, DONSON, DUSP4, EGFR, ENPP2, EPB41L2, EREG, F2RL1, FABP1, FABP5, FBN1, GPA33, INPP4B,
ITGB5, LEF1, LGALS4, LOXL1, MAP3K5, NID1, NID2, NNMT, NT5E, P3H2, PCK1, PCSK1, PLA2G2A, PPARG, PRSS23, RANBP1, SCCPDH, SCGB2A2, SEPTIN11, SERPINE2, SLBP, SLC1A4, SPARC, THBS2, TIAM1,
TLR4, TUBB6, WT1, XIST
